Cysteamine (hydrochloride)_A-172
Homo sapiens, Harmonizome dataset Tahoe Therapeutics Tahoe 100M Perturbation Atlas

Cysteamine (hydrochloride) perturbation in A-172 cell line (Tahoe Therapeutics)

Set type: drug perturbation
Association: gene-drug perturbation associations by differential expression of gene following drug perturbation
Measurement: gene expression by RNA-seq

Increased expression (100):
MT2A, MT1X, PODXL, HLA-B, GAPDH, ABL2, ITGA3, MAP1B, HSP90AB1, DCLK2, CDH13, MYADM, SMC4, ABCA1, FLNB, CD44, TRIO, HSP90AA1, GNAI2, KCNQ5, EGR1, NAV1, RTN4, PABPC1, SEPTIN9,
ID1, ACTG1, CALU, C1D, PTPN14, PALM2AKAP2, ARPC5, COL5A1, SH3KBP1, FSTL1, POLR2A, HDAC9, LOC102724023, ITGA5, DOCK5, DLG1, BSG, FTH1, NUCKS1, GPRC5A, TIMP2, JMJD1C, RABGAP1L, GARS1, LOC112694756,
RNF213, CAVIN1, EGFR, RPL28, SMAD3, PFN1, RSAD2, LENG8, GLIS3, FLNA, SRRM2, EXT1, ACTN4, ARL6IP1, SLC6A6, CCDC88A, DIAPH3, ARHGEF2, UAP1, IFITM1, PLD3, PIEZO1, PLXNA2, RBM25, ITPR3,
PTPN12, CD59, ZC3HAV1, LIMCH1, TM4SF1, AXL, KPNA4, KIAA1549L, KLF7, EFNA5, ANKRD11, PRRC2C, EEF2, APP, NF1, IFI16, EZR, RPS6KA2, S100A4, H1-10, BPTF, YWHAE, EXOC6B, SPRED2, RUNX1

Decreased expression (100):
SPARC, HSPA5, FBN1, DCBLD2, SERPINE1, PTMA, AKAP12, FNDC3B, PKM, IFIT3, KCNMA1, COL5A2, ZFP36L1, NDRG1, TMSB10, FTL, MDM2, UBC, ERRFI1, SQSTM1, HNRNPU, SOD2, IGFBP3, TNIP1, COL3A1,
IRF2BP2, DIRAS3, DTNA, SMG1, AUTS2, SPTBN1, CCND1, S100A10, SEMA5A, COL1A2, MXI1, P4HA2, GPC6, MAP3K2, PGK1, SERPINE2, CYLD, SDK1, ATP13A3, LDHA, HIVEP2, TAX1BP1, BNIP3L, UBQLN1, KDM3A,
NAMPT, MACF1, ITGB1, LAMC1, STAT1, KIAA1217, SBF2, SLC5A3, ANKRD10, NPM1, TAF15, ARHGEF10, RPS24, RPL31, YWHAZ, PJA2, IL32, NT5C2, CAMK1D, PPIB, KIFAP3, ADAR, CALM2, E2F7, ZNF207,
ULK1, CFLAR, AGPAT5, SCD, GLS2, CLTC, HNRNPUL2, RPL35A, USP12, HNRNPK, CANX, VPS13C, FBXL7, LRRC49, POTEF, WTAP, AFF4, RAI14, AKT3, CALM1, AP3S1, ADAM9, AHNAK, ESYT2, MMP12
